Organism: Homo sapiens
Source: Harmonizome dataset Tahoe Therapeutics Tahoe 100M Perturbation Atlas
Set type: drug perturbation
Association: gene-drug perturbation associations by differential expression of gene following drug perturbation
Measurement: gene expression by RNA-seq

Increased expression (100):
- JMJD1C (jumonji domain containing 1C)
- PDE10A (phosphodiesterase 10A)
- RTN4 (reticulon 4)
- AKAP9 (A-kinase anchoring protein 9)
- ERRFI1 (ERBB receptor feedback inhibitor 1)
- SERPINE1 (serpin family E member 1)
- PCM1 (pericentriolar material 1)
- ZNF292 (zinc finger protein 292)
- XPO1 (exportin 1)
- SETD2 (SET domain containing 2, histone lysine methyltransferase)
- TBL1XR1 (TBL1X/Y related 1)
- HELZ (helicase with zinc finger)
- IGF1R (insulin like growth factor 1 receptor)
- AFDN (afadin, adherens junction formation factor)
- UBA6 (ubiquitin like modifier activating enzyme 6)
- ANKRD17 (ankyrin repeat domain 17)
- LRBA (LPS responsive beige-like anchor protein)
- APP (amyloid beta precursor protein)
- NCOR1 (nuclear receptor corepressor 1)
- RAD21 (RAD21 cohesin complex component)
- MATR3 (matrin 3)
- HNRNPD (heterogeneous nuclear ribonucleoprotein D)
- RAB7A (RAB7A, member RAS oncogene family)
- AFF1 (ALF transcription elongation factor 1)
- KIAA1958 (KIAA1958)
- GSK3B (glycogen synthase kinase 3 beta)
- NIPBL (NIPBL cohesin loading factor)
- FXR1 (FMR1 autosomal homolog 1)
- TRA2A (transformer 2 alpha homolog)
- PPP2R5E (protein phosphatase 2 regulatory subunit B'epsilon)
- HSP90AA1 (heat shock protein 90 alpha family class A member 1)
- P4HA1 (prolyl 4-hydroxylase subunit alpha 1)
- KMT2C (lysine methyltransferase 2C)
- NAMPT (nicotinamide phosphoribosyltransferase)
- KMT2E (lysine methyltransferase 2E (inactive))
- SLC2A3 (solute carrier family 2 member 3)
- UGCG (UDP-glucose ceramide glucosyltransferase)
- LCORL (ligand dependent nuclear receptor corepressor like)
- NPM1 (nucleophosmin 1)
- FNDC3A (fibronectin type III domain containing 3A)
- ROBO2 (roundabout guidance receptor 2)
- EXT1 (exostosin glycosyltransferase 1)
- SETD5 (SET domain containing 5)
- LRRFIP2 (LRR binding FLII interacting protein 2)
- TNFRSF10B (TNF receptor superfamily member 10b)
- PLOD2 (procollagen-lysine,2-oxoglutarate 5-dioxygenase 2)
- WAC (WW domain containing adaptor with coiled-coil)
- FNIP1 (folliculin interacting protein 1)
- PAN3 (poly(A) specific ribonuclease subunit PAN3)
- MDM2 (MDM2 proto-oncogene)
- RAD51B (RAD51 paralog B)
- PABPC1 (poly(A) binding protein cytoplasmic 1)
- IGF2BP2 (insulin like growth factor 2 mRNA binding protein 2)
- SSBP2 (single stranded DNA binding protein 2)
- SBF2 (SET binding factor 2)
- TIMP3 (TIMP metallopeptidase inhibitor 3)
- PSME4 (proteasome activator subunit 4)
- BHLHE40 (basic helix-loop-helix family member e40)
- RERE (arginine-glutamic acid dipeptide repeats)
- RBPJ (recombination signal binding protein for immunoglobulin kappa J region)
- MYOF (myoferlin)
- GNAS (GNAS complex locus)
- PHF3 (PHD finger protein 3)
- CSDE1 (cold shock domain containing E1)
- RBM39 (RNA binding motif protein 39)
- ARID1B (AT-rich interaction domain 1B)
- RICTOR (RPTOR independent companion of MTOR complex 2)
- UBE2G1 (ubiquitin conjugating enzyme E2 G1)
- TSC22D2 (TSC22 domain family member 2)
- MBNL2 (muscleblind like splicing regulator 2)
- TAX1BP1 (Tax1 binding protein 1)
- FTH1 (ferritin heavy chain 1)
- ERBIN (erbb2 interacting protein)
- TJP1 (tight junction protein 1)
- ARB2A (ARB2 cotranscriptional regulator A)
- IQGAP1 (IQ motif containing GTPase activating protein 1)
- PTK2 (protein tyrosine kinase 2)
- DSCAM (DS cell adhesion molecule)
- NPEPPS (aminopeptidase puromycin sensitive)
- FHIP1A (FHF complex subunit HOOK interacting protein 1A)
- HNRNPC (heterogeneous nuclear ribonucleoprotein C)
- ELL2 (elongation factor for RNA polymerase II 2)
- HIF1A (hypoxia inducible factor 1 subunit alpha)
- SPATS2L (spermatogenesis associated serine rich 2 like)
- ARIH1 (ariadne RBR E3 ubiquitin protein ligase 1)
- STK24 (serine/threonine kinase 24)
- LAMC2 (laminin subunit gamma 2)
- ITPRID2 (ITPR interacting domain containing 2)
- TMSB4X (thymosin beta 4 X-linked)
- PDPK1 (3-phosphoinositide dependent protein kinase 1)
- ZFAND3 (zinc finger AN1-type containing 3)
- EIF1 (eukaryotic translation initiation factor 1)
- RBM25 (RNA binding motif protein 25)
- ITGB1 (integrin subunit beta 1)
- QKI (QKI, KH domain containing RNA binding)
- CLASP1 (cytoplasmic linker associated protein 1)
- RPL5 (ribosomal protein L5)
- POTEF (POTE ankyrin domain family member F)
- RASA2 (RAS p21 protein activator 2)
- NIPSNAP2 (nipsnap homolog 2)

Decreased expression (100):
VIM, PTMA, GAPDH, LMO7, HLA-B, TPT1, PITPNC1, EGFR, FTL, RPL19, RPS8, TMSB10, B2M, ASPH, PDE4D, IER3, FN1, SERPINE2, IGF2, AGAP1, PSD3, IMMP2L, RPL7A, SPTBN1, SQSTM1,
CD55, SLTM, RPLP1, GPHN, WSB1, YWHAZ, HNRNPA2B1, RPS3, SLC38A1, SLC38A2, FAT1, MSI2, RPS21, PMEPA1, HSPA5, ZBTB20, ELF3, PRELID2, UBC, WASF2, RPL11, CALR, ACTG1, MEIS2, RPL35A,
KPNB1, ERO1A, CCNI, BPTF, TRIO, NUP98, RPS6KA3, ERC2, BCAS3, MAP7, PKM, MED13L, ZSWIM6, MYO1E, DNAJC5, PLEC, STAT1, MGAT5, LDHA, SPARC, SNTB1, SLC12A2, ANKRD10, RPL9, CDK6,
KRT17, GPRC5A, NKD1, NSMCE2, PGK1, RPL26, KTN1, MYL6, CTNNA1, MMAB, LOC112694756, EIF2S3, FAM107B, ANXA2, ETS2, H3-3B, ZFP36L1, RPL37A, HLA-A, CDH13, DCBLD2, LRRFIP1, SEPTIN9, MT2A, RPS25

Gene set: Neratinib_NCI-H2122
Neratinib perturbation in NCI-H2122 cell line (Tahoe Therapeutics)
